Dimaprit
Homo sapiens, Enrichr library LINCS L1000 Chem Pert Consensus Sigs

Set type: genes differentially expressed after treatment with a drug or compound
Resource: https://maayanlab.cloud/sigcom-lincs/#/Download

Up-regulated or higher (243):
ATP1B3, IQGAP2, SELENOW, SCGB2A2, CPB2, SKAP1, DFFB, AKAP7, ACTN2, KDM5D, HMGB2, CDC42SE1, BNIP3, RAB25, MPZL2, LGR5, SERPINB2, TYMS, KLHL41, C4BPA, EIF1AY, SDC2, NPY1R, SPINK2, ADK,
CIT, SCGB2A1, KCNJ2, ETV1, KIF2C, S100B, PDZK1, LSM7, BCL3, APMAP, HOXB2, KLF6, PFN2, HOPX, PLP1, INSIG1, RNF139, SPINK5, DDX3Y, SIAH2, EREG, PEG10, SERPINA7, AKTIP, HLF,
BHMT2, RHOB, KRT1, SPRR3, RGCC, SPRY1, CEACAM1, PSMD5, CTR9, ITGA4, TUBB2A, OPHN1, LAMP5, CYP4B1, FGA, TNC, CRABP1, MAPK1IP1L, GREB1, FGG, UGT2B4, HNRNPA0, SERINC5, GPR88, LRRC8B,
TMPO, ASRGL1, HBB, AQP9, LMNA, COPS4, ODC1, HOXB6, IGFBP2, MFSD12, RESF1, MAOA, CANT1, ATG3, PIK3R1, SNX10, SMYD3, AREG, CA12, APOA2, KRT13, ELOVL2, WT1, GLTP, PDCD10,
SOX17, REEP1, UFL1, VTCN1, ALB, TACSTD2, TBC1D9, TMEM45A, STAT3, GPR183, CD200, CAND1, KRT5, MMP16, CDK1, CSK, POLR3B, PRAME, RYBP, LRIF1, AVL9, JPT1, DIRAS3, PDP1, GSTA4,
TYRP1, PTDSS1, ESR1, FAM234B, UAP1, CD99, A2M, CD69, TXN, ZFP36L1, CST7, EMP1, TFPI, TENT5C, SUB1, WLS, NR4A2, PMEL, CASK, VSNL1, TCTN2, KRT15, WWP1, MYB, MMP10,
HOXD1, BCAS2, PIR, GRB14, PHACTR1, TTN, DSP, LY6D, ENPP4, CLEC11A, CD9, SPRR1B, APOB, USP13, SELENOP, TRAPPC6A, OXR1, EIF4A3, DLK1, PLCB1, CKB, CCNA2, AHSG, APOH, LEF1,
USP9Y, EFCAB14, LDHA, CLIC1, RNF130, RTN3, MLLT3, JAK1, ZW10, DEFB1, F12, UBE2S, ANO1, RPS4Y1, STEAP1, ASPH, RBBP8, SERPIND1, HEBP1, CDC42, NRIP3, CCL20, CHEK2, AQP3, ORM1,
TFR2, USP6NL, UGDH, NEFH, OLFM1, TPM4, CDKN1B, DUSP11, IGFBP1, BCHE, PERP, ADH1B, ATF3, DUSP2, NES, THBS1, SCD5, HMG20B, TRPS1, JUND, TYR, BTG3, SERPINA4, PRKCQ, CD2,
CCNA1, MRPL19, GPNMB, SLC2A3, KIF5B, STXBP6, ZMYM2, STMN2, CAP2, MTERF3, SERTAD2, CRABP2, KIAA0232, MIA3, TMEM47, ZDHHC13, SCGB1D2, PEG3

Down-regulated or lower (246):
ABCC1, ABCC3, ABL1, ACSF2, ADCY9, ADD3, ADIRF, ADM, AKAP12, AKR1B1, AKR1C3, AKR7A2, AKR7A3, AKT1, ALDH2, AMIGO2, ANOS1, APOD, AQP1, ARF3, ATMIN, AXL, BACE2, BASP1, BAZ2B,
BCL2L1, BHLHE41, BICC1, BMP2, BMP4, C3, CADM1, CAPN2, CARHSP1, CD1D, CD1E, CD36, CD4, CD86, CDCP1, CEACAM6, CFD, CGA, CHST2, CNPY3, COL9A2, COMP, CPE, CPVL, CRIP1,
CTBP2, CTNND2, CUX1, CXCL12, CXCL5, CYBA, DACT1, DEPP1, DKK1, DMBT1, DNAJA3, DNM1L, DPYD, DPYSL2, DRAM1, DSE, ECHDC1, EIF2S3, EIF5, ENPP2, EPHA2, EPHB2, ERBB2, ERGIC3, F13A1,
FABP4, FBLN1, FBLN2, FCGBP, FEZ1, FGFR3, FHL1, FOXF2, FSTL1, FSTL3, FXYD2, GALNT6, GAS6, GGT1, GJA1, GNA11, GNAI1, GOLGA8A, GPRC5A, GPRC5B, GSTP1, GTF2IRD1, HACD3, HDGFL3, HMGCS2,
HPCAL1, ID1, IFI30, IFI44L, IFI6, IFITM1, IL13RA2, IRS2, ISG15, ITGB4, ITPR3, KANK2, KCNJ15, KCTD12, KRT7, KYNU, L1CAM, LAMA5, LARP6, LDHB, LGALS1, LIMCH1, LMO3, LPAR1, LXN,
LY75, LY86, MAN1C1, MAP3K5, MAP7, MARCKS, MAST4, MGST2, MID1, MS4A6A, MSLN, MSN, MXRA7, NCF2, NOTCH2NLA, NPAS2, NPIPB3, NR3C1, NRIP1, NUAK1, OAS3, OFD1, OGT, OLFM4, OPN3,
P4HTM, PACSIN2, PAN2, PARP12, PDGFRL, PFKM, PGF, PHF11, PHKA1, PILRB, PIP5K1B, PLAAT3, PLAU, PLXNB2, PMEPA1, PMM2, POLG2, PRDX2, PRKCA, PRSS3, PTGS2, PTHLH, PURA, PXDN, QPRT,
RAP1GAP2, RARRES1, RBM34, RCBTB2, REG1A, RELB, RFTN1, RGS5, RHOBTB3, RIN2, RNASE2, RNF128, ROBO1, S100P, SEMA5A, SERPINB5, SFRP1, SGCE, SH2B2, SH3TC1, SIRPA, SLC22A4, SLC22A5, SLC2A5, SLC37A4,
SLC38A1, SLC39A14, SLC44A4, SMAD6, SMAD7, SMC1A, SOBP, SOCS1, SOD2, SOX9, SPATA20, SPINK1, SPOCK1, SULT1A1, SULT1C2, TBX3, TCIRG1, TGFBI, TJP2, TMEM63A, TMT1A, TNFAIP2, TNFSF10, TNFSF13, TNS3,
TPD52, TPK1, TPM2, TPP1, TPSAB1, TRIM22, TSEN2, TSPAN4, TSPAN8, TST, TUBB6, UBA1, VCAM1, VEGFC, VGLL4, VIM, XPNPEP1, ZNF160, ZNF586, ZNF91, ZRSR2
